# AD-39-JN68_10uM

Organism: Homo sapiens
Source: Harmonizome dataset NIBR DRUG-seq U2OS MoA Box Gene Expression Profiles
Set type: drug perturbation
Association: gene-drug perturbation associations by differential expression of gene following drug perturbation
Measurement: gene expression by RNA-seq

Dose=10uM, PI3K. A inhibitor 4, PI3 kinase p85 regulatory subunit gamma inhibitor targeting PIK3CG (Novartis, 118470069)

Increased expression (2):
NNMT, NPC2

Decreased expression (1):
CDH4

Link: https://pubchem.ncbi.nlm.nih.gov/compound/118470069
